CPC006 SW948 6H-itraconazole-10.0
Homo sapiens, Enrichr library LINCS L1000 Chem Pert

Set type: genes differentially expressed after treatment with a drug or compound
Resource: https://clue.io/

Up-regulated or higher (94):
MEAK7, MVB12B, CAPRIN1, DPYSL4, INTS9, KARS1, ITGA5, TM4SF1, ARHGAP19, MAP7, CD80, COL4A3, PATJ, FBXO7, POU3F2, LY75, NRXN2, PTPN21, P2RY2, TIMP3, AHR, ESYT1, VAMP2, CTSE, RGS2,
CLCNKB, CACNA1G, IFNA14, FBXO24, PPFIBP2, SYNRG, DBI, KIF15, KCNK5, COCH, ECEL1, FERMT2, NPR2, SNHG20, KCNA2, ETAA1, PPIA, MEST, HMGA2, INF2, ULK2, IFT22, RELB, ZNF148, CDK10,
IL12A, IFRD1, ITSN1, ATG4A, ATF5, PIN1P1, HUS1, PSORS1C2, CNPY3, PLCE1, HACL2, CBLL1, DNAJB2, SOS2, SRCAP, ZNF407, NPBWR2, HMBS, MPP3, OAT, DDX4, LRPAP1, TCEAL4, KRT31, PLPBP,
PRNP, CEP85, RGS9, LETM1, MOG, APLNR, ITPR1, LAMP2, P2RY13, DUSP11, NPRL3, CXCR5, ORC1, JAG2, KCNJ12, EIF5, TAPBPL, PRR14, TRIM2

Down-regulated or lower (36):
ABCF3, ADM, ANKRD36BP2, APOE, AQP1, ATP2B2, ATP6V1D, BAD, BCAT2, CACNB1, CASKIN2, CASP2, CCDC81, CD7, CDH11, CEACAM5, CHI3L1, CLNS1A, CPNE6, DLGAP1, DNAAF2, EHD1, ERBB3, ESRP2, GABRA4,
GDI2, GOLGB1, GREM2, GTSE1, HLA-DRA, HTR3B, NALF2, REG1CP, SLC25A5, TMEM259, ZNF862
